# GSE224157 2 V 1 DOXORUBICIN MOUSE

Organism: Mus musculus
Source: Enrichr library RummaGEO DrugPerturbations 2025
Set type: genes differentially expressed after treatment with a drug or compound
Resource: https://rummageo.com/

Up-regulated or higher (61):
- Aars2 (alanyl-tRNA synthetase 2, mitochondrial)
- ADH1C
- Ankrd35 (ankyrin repeat domain 35)
- Bcl11b (B cell leukemia/lymphoma 11B)
- C1qtnf5 (C1q and tumor necrosis factor related protein 5)
- Ccl2 (C-C motif chemokine ligand 2)
- Cfap119 (cilia and flagella associated protein 119)
- Cldn20 (claudin 20)
- Coro1a (coronin, actin binding protein 1A)
- Ctxn3 (cortexin 3)
- Dnajc28 (DnaJ heat shock protein family (Hsp40) member C28)
- Dph2 (DPH2 homolog)
- Dram1 (DNA-damage regulated autophagy modulator 1)
- Hlf (HLF transcription factor, PAR bZIP family)
- Fam219b (family with sequence similarity 219, member B)
- Fat3 (FAT atypical cadherin 3)
- Fgf2 (fibroblast growth factor 2)
- Gata1 (GATA binding protein 1)
- Gjb2 (gap junction protein, beta 2)
- Gmpr (guanosine monophosphate reductase)
- Gng7 (guanine nucleotide binding protein (G protein), gamma 7)
- Grin2d (glutamate receptor, ionotropic, NMDA2D (epsilon 4))
- Hdac11 (histone deacetylase 11)
- Hoxa2 (homeobox A2)
- Hs6st2 (heparan sulfate 6-O-sulfotransferase 2)
- Hsd3b7 (hydroxy-delta-5-steroid dehydrogenase, 3 beta- and steroid delta-isomerase 7)
- Hspa4l (heat shock protein 4 like)
- Irak1 (interleukin-1 receptor-associated kinase 1)
- Kank2 (KN motif and ankyrin repeat domains 2)
- Lin7b (lin-7 homolog B, crumbs cell polarity complex component)
- Lrsam1 (leucine rich repeat and sterile alpha motif containing 1)
- Meak7 (MTOR associated protein, eak-7 homolog)
- Mucl3 (mucin like 3)
- Myh6 (myosin, heavy polypeptide 6, cardiac muscle, alpha)
- Nckipsd (NCK interacting protein with SH3 domain)
- Nicol1 (NELL2 interacting cell ontogeny regulator 1)
- Nnt (nicotinamide nucleotide transhydrogenase)
- Nod1 (nucleotide-binding oligomerization domain containing 1)
- Ogfod2 (2-oxoglutarate and iron-dependent oxygenase domain containing 2)
- Paqr7 (progestin and adipoQ receptor family member VII)
- Pcdhb2 (protocadherin beta 2)
- Pde10a (phosphodiesterase 10A)
- Phox2a (paired-like homeobox 2a)
- Ppp2r3a (protein phosphatase 2, regulatory subunit B'', alpha)
- Ptchd1 (patched domain containing 1)
- Rgma (repulsive guidance molecule family member A)
- Rgs6 (regulator of G-protein signaling 6)
- Rtl6 (retrotransposon Gag like 6)
- Runx1t1 (RUNX1 translocation partner 1)
- Slc9d1 (solute carrier family 9 member D1)
- Sox12 (SRY (sex determining region Y)-box 12)
- Sspn (sarcospan)
- Steap3 (STEAP family member 3)
- Syt3 (synaptotagmin III)
- Tmed1 (transmembrane p24 trafficking protein 1)
- Tmem252 (transmembrane protein 252)
- Tnfrsf19 (tumor necrosis factor receptor superfamily, member 19)
- Ttyh3 (tweety family member 3)
- Vav2 (vav guanine nucleotide exchange factor 2)
- Vipr1 (vasoactive intestinal peptide receptor 1)
- Wdfy1 (WD repeat and FYVE domain containing 1)

Down-regulated or lower (107):
- C1qtnf4 (C1q and tumor necrosis factor related protein 4)
- Uvssa (UV stimulated scaffold protein A)
- Ap2b1 (adaptor-related protein complex 2, beta 1 subunit)
- Fabp6 (fatty acid binding protein 6)
- Cttnbp2nl (CTTNBP2 N-terminal like)
- Ncoa1 (nuclear receptor coactivator 1)
- Pdcd1 (programmed cell death 1)
- Emd (emerin)
- Sfpq (splicing factor proline/glutamine rich (polypyrimidine tract binding protein associated))
- Rpl13a (ribosomal protein L13A)
- Slc26a5 (solute carrier family 26, member 5)
- Rpl36a (ribosomal protein L36A)
- Utp11 (UTP11 small subunit processome component)
- S100a13 (S100 calcium binding protein A13)
- Erich2 (glutamate rich 2)
- Matn1 (matrilin 1, cartilage matrix protein)
- Ceacam19 (CEA cell adhesion molecule 19)
- Bicdl2 (BICD family like cargo adaptor 2)
- Srrm1 (serine/arginine repetitive matrix 1)
- Rpl19 (ribosomal protein L19)
- Rps18 (ribosomal protein S18)
- Slc41a3 (solute carrier family 41, member 3)
- Rps28 (ribosomal protein S28)
- Rps25 (ribosomal protein S25)
- Rps16 (ribosomal protein S16)
- Rps14 (ribosomal protein S14)
- Rps20 (ribosomal protein S20)
- Marveld3 (MARVEL (membrane-associating) domain containing 3)
- Ndfip1 (Nedd4 family interacting protein 1)
- Dgat2l6 (diacylglycerol O-acyltransferase 2-like 6)
- Pdcl3 (phosducin-like 3)
- Snx6 (sorting nexin 6)
- Rps3a1 (ribosomal protein S3A1)
- Rpl7a (ribosomal protein L7A)
- B4galt6 (UDP-Gal:betaGlcNAc beta 1,4-galactosyltransferase, polypeptide 6)
- Lrmda (leucine rich melanocyte differentiation associated)
- Micu1 (mitochondrial calcium uptake 1)
- Wsb1 (WD repeat and SOCS box-containing 1)
- Scn9a (sodium channel, voltage-gated, type IX, alpha)
- Diras1 (DIRAS family, GTP-binding RAS-like 1)
- Fstl5 (follistatin-like 5)
- Tdp2 (tyrosyl-DNA phosphodiesterase 2)
- Clock (clock circadian regulator)
- Or14j1 (olfactory receptor family 14 subfamily J member 1)
- Rpl28 (ribosomal protein L28)
- Sptlc3 (serine palmitoyltransferase, long chain base subunit 3)
- Anxa10 (annexin A10)
- Fam168b (family with sequence similarity 168, member B)
- Mast4 (microtubule associated serine/threonine kinase family member 4)
- Dnajb5 (DnaJ heat shock protein family (Hsp40) member B5)
- Mapre1 (microtubule-associated protein, RP/EB family, member 1)
- Nuggc (nuclear GTPase, germinal center associated)
- Tcirg1 (T cell, immune regulator 1, ATPase, H+ transporting, lysosomal V0 protein A3)
- Wnt8a (WNT family member 8A)
- Ccdc33 (coiled-coil domain containing 33)
- Fndc11 (fibronectin type III domain containing 11)
- Kcnk16 (potassium channel, subfamily K, member 16)
- Gltpd2 (glycolipid transfer protein domain containing 2)
- Thra (thyroid hormone receptor alpha)
- Smim45 (small integral membrane protein 45)
- Rps2 (ribosomal protein S2)
- Rpsa (ribosomal protein SA)
- Prkar1a (protein kinase, cAMP dependent regulatory, type I, alpha)
- Spsb3 (splA/ryanodine receptor domain and SOCS box containing 3)
- Ctse (cathepsin E)
- Rpl22 (ribosomal protein L22)
- Dnajb9 (DnaJ heat shock protein family (Hsp40) member B9)
- Rps5 (ribosomal protein S5)
- Eef1b2 (eukaryotic translation elongation factor 1 beta 2)
- Rps3 (ribosomal protein S3)
- Gmds (GDP-mannose 4, 6-dehydratase)
- Lrrc63 (leucine rich repeat containing 63)
- Trim39 (tripartite motif-containing 39)
- Rps27a (ribosomal protein S27A)
- Ercc5 (excision repair cross-complementing rodent repair deficiency, complementation group 5)
- Rpl18a (ribosomal protein L18A)
- Hnrnpa3 (heterogeneous nuclear ribonucleoprotein A3)
- Ccdc169 (coiled-coil domain containing 169)
- Cimap3 (ciliary microtubule associated protein 3)
- Srsf11 (serine and arginine-rich splicing factor 11)
- Frmd5 (FERM domain containing 5)
- Clrn3 (clarin 3)
- Seh1l (SEH1-like (S. cerevisiae)
- Pttg1ip2 (PTTG1IP family member 2)
- Safb2 (scaffold attachment factor B2)
- Myocd (myocardin)
- Plekhg1 (pleckstrin homology and RhoGEF domain containing G1)
- Leng8 (leukocyte receptor cluster (LRC) member 8)
- Slc15a5 (solute carrier family 15, member 5)
- Tubb4b (tubulin, beta 4B class IVB)
- Morf4l1 (mortality factor 4 like 1)
- Epha6 (Eph receptor A6)
- Rbms1 (RNA binding motif, single stranded interacting protein 1)
- Mepce (methylphosphate capping enzyme)
- Ppp2r2d (protein phosphatase 2, regulatory subunit B, delta)
- Dnajb7 (DnaJ heat shock protein family (Hsp40) member B7)
- Dpm1 (dolichyl-phosphate mannosyltransferase subunit 1, catalytic)
- Oc90 (otoconin 90)
- Klf7 (Kruppel-like transcription factor 7 (ubiquitous))
- Dtnbp1 (dystrobrevin binding protein 1)
- Notch1 (notch 1)
- Rpl24 (ribosomal protein L24)
- Gpkow (G patch domain and KOW motifs)
- Rpl23 (ribosomal protein L23)
- Cdc45 (cell division cycle 45)
- Plaur (plasminogen activator, urokinase receptor)
- Prkag1 (protein kinase, AMP-activated, gamma 1 non-catalytic subunit)

Study: GSE224157
